Organism: Homo sapiens
Source: Enrichr library L1000 Kinase and GPCR Perturbations
Set type: genes differentially expressed after knockdown, knockout, mutation or overexpression of the named gene
Resource: https://clue.io/

Up-regulated or higher (300):
AAK1 ABCC2 ABHD18 ADAM20 ADAM22 ADAMTS5 ADPGK AJAP1 AKAP11 ALMS1 AMELY ANG AQP6 AQP8 ARAP3 ARFGEF2 ARHGEF11 ARMCX5 ASIC3 ATF7 ATOH1 ATP1A3 ATP2B3 ATP6V0A2 ATP6V1G2
ATP8A1 ATXN2 BACE1 BAIAP2L2 BFSP1 BMP6 BMP8A BTG4 BUD31 C4BPB CADPS2 CAMK2B CASKIN2 CASP5 CASP8 CBLN1 CC2D2B CCZ1B CD44 CDH8 CDK5R2 CDKL2 CEACAM4 CELA2A CELA2B
CES1 CFAP70 CHCHD3 CHRNB2 CHRNB4 CLEC3B CLEC4E COX7A2 CPEB3 CPPED1 CR1 CSF2 CTIF CYLC1 CYP27A1 CYP2A7P1 DCAF13 DDX19A DENND5B DLC1 DMAC2L DNAJB14 DNAJC6 DNPEP EDNRB
EDRF1 EED EEF1G EIF1B EOGT EPB41L4A-DT F2 F2RL3 FAM131A FAS FDXR FER FOXD1 FRK FXYD7 GADD45A GADD45GIP1 GALR1 GAS2 GCN1 GDPD5 GEMIN7 GNG3 GNPAT GOLPH3
GPR4 GPR45 GRAMD1B GRIA3 GTPBP2 H1-4 H2BC15 H2BC3 HADHB HCN2 HLA-DRB4 HLTF HNF4G HOMER1 HRC HS3ST3B1 HTR2C HTR5A HUS1 HYAL3 IBTK IDE IDS IFNA6 IFT25
IFT88 IL17A IL22 IL3 IL4 INPP5F ITPKA JAK2 KCNK12 KIAA1654 KLF8 KLHDC8A KLHL28 KLHL4 KRTAP4-7 L2HGDH LCT LHCGR LIMD1 LOC100130741 LOC51145 LRAT LRRC19 LRRC37BP1 LYN
MAFK MAG MAGI1 MBL1P MCF2 MCOLN1 ME2 MED24 MGAT4C MGAT5 MIA2 MIEF1 MPL MRPS11 MTRF1L MYCNOS MYCT1 MYH15 MYT1 NAA11 NAALADL1 NABP1 NEK1 NEMF NEU2
NEURL1 NME3 NR5A2 NRG2 NTRK3 NUP155 NUP54 OR12D2 OR1A1 OR52A1 OSBPL10 P2RX3 P2RX4 P4HTM PADI4 PCDH11Y PCDHA2 PCNX2 PECR PHAF1 PHC3 PIKFYVE PIPOX PLCE1 PLCH1
PLPP1 PLSCR4 PLXND1 POLR3B POM121 PPM1A PPP1R12B PPP4R4 PRKG2 PRMT8 PRSS22 PSG11 PSMD11 PSME3IP1 PYGL RALGPS1 RBFA RBM26 RENBP RGR RGS11 RHO RNASEH1 RPGR RPL30
RPL37A RPLP1 RPS23 SCAI SCN11A SCN5A SCN7A SCTR SDHD SERPINA5 SGK2 SIGLEC1 SLC12A4 SLC22A3 SLC25A30 SLC39A9 SLC67A1-AS SMAD2 SMAD6 SMG8 SNAP91 SNORA21 SNX29P2 SP2 SPAST
SRI SSR2 STAG3L4 STUM STXBP6 SULT1B1 TAF7 TBC1D22B TBX6 TEP1 TEX28 THUMPD1 TMEM255A TPGS2 TPSG1 TPT1 TRAF3IP3 TRAPPC8 TRD TRIM31 TRIM9 TRPC5 TTLL5 TUBGCP5 TXNL1
UBOX5 UNC5C UNC93A UQCRH URGCP USP53 VAMP1 VIL1 VRK2 WAPL WDR25 WSB1 ZBTB5 ZBTB7A ZC2HC1C ZFAND5 ZIC4 ZNF224 ZNF266 ZNF292 ZNF334 ZNF408 ZNF492 ZSCAN12 ZSCAN5A

Down-regulated or lower (300):
BIRC5, PPFIA4, ALG12, TRIM23, PXN, BCS1L, TSR2, DUSP13B, PLK4, TMEM222, DIO2, JUP, NHLH1, HIVEP3, RPS6KB2, NACA2, RASSF8, GCAT, CCL5, RFPL2, CC2D1A, PTCD1, NPR2, CTDSP1, KLK11,
GAL3ST4, TMOD1, UFD1, SLC17A7, STYXL1, OR1F2P, NOL9, PELP1, GSTP1, IL17RA, BACH2, PMS2P2, ORC5, BMPR1A, TAF6, GABARAPL2, CARM1, FN1, AIP, HRH1, RPS10, CSNK2A2, TCP11, NT5E, KSR1,
IKBKB, CBX1, POLR3K, CORT, GAB1, ZNF391, MITF, SLC13A4, WDR74, PAX9, PCDHGA9, NFS1, TCF12, MGAT3, CSTF2, RPE, MAP3K10, ZNF395, CENPB, IDH3G, ATP2B4, DOCK5, HDDC2, FBXL18, TTI2,
SMG7, ABLIM1, SMIM14, NOP16, HDHD5, MMP13, KLHL11, CAPN10, KCNJ14, NR2C2, PAM16, RAD54B, KIAA0894, NAA16, CCL16, FHL3, PRAMEF11, ING1, IP6K1, CDADC1, ACTA1, OTUB1, DAPK2, ZHX3, RAD51B,
ASH1L, IRF2BP1, SIRT3, MBNL2, HCFC1, TPTE, LIME1, ATXN7L1, CDYL, MED15, ABHD8, BCL2L13, UQCR11, TIPRL, SCMH1, PHLDA2, SNAP23, COA1, NTAN1, CABIN1, TMEM40, IQSEC3, CYB5R3, EDDM3B, CRLF2,
GOLGA2, KRT5, TSR1, GIN1, SH3TC2, SMPD1, USP21, GMNN, PDHA2, NMT1, RPS24, B4GALNT1, FECH, UTP18, FNDC8, POLDIP3, NVL, DCP2, MRPL48, IPO4, CPA4, CYREN, MRPS18C, TNP1, SIT1,
PRB3, PIN1P1, SLC7A8, USP32, CBX5, TEDAR, FLJ20712, ANKRD13C-DT, FASTK, LPAR3, BAZ2B, FIP1L1, CLTB, ANXA11, LTB, PRELID3B, HAX1, GFOD1, SPAG11B, HIRIP3, LOC100507284, SSNA1, GMEB2, ZNF202, FAF2,
XRCC4, GDPD2, PES1, PSMD2, PKP3, FJX1, FASTKD4, ARHGAP1, F13B, FBXO41, COMT, CLK3, SGCG, CRY2, SRM, NUDT6, ZKSCAN3, MTX2, PDE2A, CRKL, DENND5A, TRIM48, PKD1, CRTC1, TMEM59L,
MED27, RFPL3, DDT, IRF3, APTX, SHCBP1L, EDC3, HERC3, KCNMB3, DCLRE1B, KRT6A, LCE2B, XRCC2, CYB5R1, DNMT3L, CEACAM3, BLZF1, SRCAP, GMPPA, GREB1L, HLA-DRB6, SLC16A7, PI4KB, LOC79015, SERPINF1,
PTGES2, RAB3GAP1, TPST1, S1PR1, MUC3B, ITGA9, TMEM41B, FKBP8, ZNF276, YY2, SLC1A5, VPS52, PXDN, RAB27B, SLC5A12, GPR50, RHBDD3, AASS, DUS4L, DGCR11, GTF3C2, WDR59, TGM1, PTPN1, FAM89B,
KCNMB2, SMARCB1, DXO, ST3GAL2, RORB, POLRMT, HSF1, BAZ1B, SNUPN, TRIM62, LRRK1, FOXRED2, KIAA0930, JADE2, WARS2, CACTIN, FAM193B, N4BP3, ZC3H11A, GOT2, BRIP1, PRKACG, TIMM23, SELPLG, WIZ,
POLR2J, DAO, ALOX12B, RPL27, CAMK4, TARBP2, ZNF133, NCKIPSD, MLXIP, CASR, KRT8P12, UBXN4, IMPG2, FAT2, GLYAT, HSPE1, PARVA, PISD, ZMYM6, HSPBAP1, PYCR3, KBTBD2, XPO4, SIRPG, STAU2

Set: CDK16 knockdown 96h HEPG2
